Organism: Homo sapiens
Source: Harmonizome dataset LINCS L1000 CMAP Signatures of Differentially Expressed Genes for Small Molecules
Set type: small molecule perturbation
Association: gene-small molecule associations by differential expression of gene following small molecule perturbation
Measurement: gene expression by L1000 assay

Increased expression (93):
GJA1, RFTN1, DKK3, ARL4C, CLIC5, HLA-DQA1, RGS1, PCK1, SLC6A8, IDO1, CDK14, EMP1, RBKS, FGFR3, AEBP1, P3H2, CD36, ETHE1, COL1A2, SEMA3A, MUC16, EREG, LAMP3, MXRA5, GPM6A,
SLC16A1, SST, PEA15, FLT1, TIMP3, SPON1, CIB2, PERP, RGCC, FST, TMEM158, BTG3, SEPTIN10, FABP4, HOXB2, MAP7, IL13RA1, TMEM45A, CXADR, PRKAR2B, DOK5, COL3A1, TCF4, CDH6, MSN,
DPYSL3, PPFIBP1, TPD52, VIM, DPP4, COL11A1, GPC4, NID1, SERPINE2, CAV2, SH3BGR, COL5A2, TRHDE, EIF5A, COL10A1, CDH13, MAN1A1, NMU, CYP4B1, ST6GALNAC5, SCNN1A, CALD1, TGFBI, FSTL1, INA,
TSPAN12, MMP10, CASP1, VGLL1, CCN2, FHL1, CAV1, GAS6, PSG5, MDFIC, NEBL, CLIC4, RARRES2, ADA2, GLO1, MEIS2, THBS2, CLC

Decreased expression (151):
1060P11.3, ABCF3, ABL1, ADGRG2, ADNP, ADO, AGR2, ARHGEF3, ARID4B, ATP1B1, BAG3, BAG5, BAMBI, BARD1, BLCAP, BRD2, CA12, CANT1, CAPN6, CDC25A, CDC42EP4, CDCA4, CDK7, CEBPA, CEBPB,
CHSY1, CKS2, CLU, CNOT4, CYP1B1, DBF4, DCPH1, DDIT4, DDX28, DICER1, DLK1, DNAJB1, EFNA4, EIF4B, ERG, ESR1, EXOSC4, FOXO3, FRAT2, GABPB1, GATA3, GEMIN4, GOSR1, H2AX, HES1,
HMOX1, HNRNPA1, HSPA1A, IDI1, IER2, IER3, IGF1R, IGFBP4, IMP3, INSIG1, ISG20L2, JARID2, JMJD6, KCNK1, KIAA0485, KIN, KIZ, LMO2, LRIG1, MAFB, METTL18, MGP, MRFAP1L1, MT1X, MTF2,
MYB, MYC, MYH11, NCK1, NET1, NFIB, NFKBIA, NINJ1, NOTCH2NLA, NR2F2, NRIP1, NUP62, PARP2, PATZ1, PHLDA1, PIK3R1, PLK1, PLPP3, POLG2, PPM1D, RANBP2, RARRES1, RBM15, RHOB, RMI1,
RNF111, RNMT, RPP38, SAP30, SCAF8, SCYL3, SESN1, SETD5, SLC19A2, SLC25A44, SLC30A1, SMAD1, SMAD3, SMAD7, SNHG32, SNRPE, SOCS1, SOX4, SPDEF, SPTAN1, SUV39H1, TACSTD2, TAF1D, TASOR2, TBP,
TBPL1, TBX2, TFF3, TGIF1, THUMPD1, TIMM9, TIPARP, TLE1, TLK2, TM2D3, TMX4, TOB1, TRIM32, TRIM8, TSKU, TSPYL5, TTF1, TXLNA, VEZF1, VGLL4, WDR37, WIPF2, XBP1, ZBTB1, ZMYM2,
ZNF443

Set: BRD-K11927976_-666_MCF7_6.0_h_10.0_um
